Set: BRD-K02708799_GSK-1059615_SKBR3_24_h_3.33_um
Species: Homo sapiens
Database: Harmonizome dataset LINCS L1000 CMAP Signatures of Differentially Expressed Genes for Small Molecules
Set type: small molecule perturbation
Association: gene-small molecule associations by differential expression of gene following small molecule perturbation
Measurement: gene expression by L1000 assay

Increased expression (219):
1060P11.3, ABCA1, ABCG1, ACTA2, ADAM10, ADD3, ADRB2, AGR2, AGTR1, AKAP9, ALCAM, AMIGO2, ANKRD36B, ANXA1, APOD, ATP5MC2, ATXN1, BASP1, BNIP3L, BTG2, C5AR1, CALCOCO1, CAMK2N1, CANT1, CAPN2,
CBLB, CBR3, CCDC28A, CCNG2, CD55, CDIPT, CDK19, CDK5RAP3, CDKN1A, CDKN1B, CDKN1C, CEACAM6, CEMIP, CHAC1, COL1A1, CPD, CRISP3, CRYBG1, CST1, CTDSP2, CTH, CTSS, CYTH1, DAPK1, DCLK1,
DDIT4, DEPTOR, DHRS2, DNAJC12, DOCK4, DSE, DSG2, EAPP, EIF3D, ELAPOR1, ENPP4, ERBB2, ERBB3, ERBB4, EXPH5, FAM13A, FBP1, FCGR2A, FN1, FNBP1L, FNDC3B, FOXO3, FOXO4, GALNT6, GDF15,
GOLGA8A, GOLGB1, GPR37, GRB7, GRIA2, GRN, GSAP, GUSBP3, H2AC6, H2BC5, HBP1, HDAC6, HECA, HERPUD1, HIVEP2, HNMT, HNRNPD, HTATIP2, IER3, IFI16, IFI27, IFITM1, IFRD1, IGBP1, IKZF1,
IRS2, ITGA3, ITGAV, JARID2, KDM3A, LAMP2, LBH, LCN2, LIMK2, LINC00342, LOC100272216, LOX, LXN, MAFF, MAGED2, MAN1A1, MAP3K8, MARCKS, MARF1, MCOLN1, MGLL, MLPH, MT1F, MT1H, MTSS1,
MXI1, MXRA5, N4BP2L2, NAV2, NBPF10, NBR1, NCK2, NEAT1, NFAT5, NMI, NOTCH2NLA, NPIPB3, NR4A2, NRIP1, NTS, NUPR1, OBSL1, P2RX4, PAN2, PCMTD2, PDCD6, PDLIM5, PHGDH, PILRB, PLAT,
POLR1D, PPBP, PSAT1, PTPN12, PTX3, QPCT, RAPGEF2, REEP5, RGS10, RIOK3, RPL31, RPS6KA2, RSRP1, RTN2, S100P, SAT1, SECISBP2L, SERPINE1, SEZ6L2, SH3YL1, SHANK2, SIDT2, SLC2A10, SLC31A2, SLC35E2B,
SLC38A2, SLC39A6, SLC7A11, SNAP25, SNHG32, SORBS3, SOX4, SPDEF, STAG2, STC1, STC2, STXBP2, SULT1A1, SYF2, SYNJ2, SYT1, TARBP1, TBL1X, TCIM, TGIF1, THY1, TJP2, TMC5, TMEM63A, TNFAIP6,
TNFRSF10B, TNFSF4, TNNT1, TRIM22, TSC22D3, TUT7, TXNIP, UBXN7, USP3, VCAN, VEGFA, VPS28, WDR45, WIPI1, YPEL5, ZKSCAN1, ZMYM2, ZNF217, ZNF277

Decreased expression (208):
ADGRG2, ADH1B, AK1, AKIRIN1, AKR1B10, ALDH1A1, ALDOC, ARPC5L, ATAD2, ATP6V0E2, BIN1, BMP2, BST2, C1orf116, C1QBP, C1S, CALD1, CCL19, CCL2, CCNA2, CCND2, CCND3, CD320, CDC25A, CDC42,
CDK2AP1, CENPU, CHI3L1, CKB, CKLF, CKS2, CLU, COL6A2, COMMD8, CSTA, CTPS1, CTSH, CXCL10, CXCL13, CXCL9, CYB5A, CYCS, CYP4B1, DCK, DCXR, DHCR24, DHCR7, DNAJA1, DNM1L, DPH2,
DPT, DTL, EBP, EFEMP1, EIF4E, ELOVL6, ENO1, F12, FABP7, FASN, FCER1A, FGFR2, FGFR3, FLRT3, FRZB, FXYD6, GAL, GINS2, GNAS, GOT2, GPD1L, GPI, GPR88, GRB14, GSTA1,
GZMK, H4C3, HACD3, HBB, HIGD1A, HLA-DQA1, HLA-DQB1, HNRNPAB, HOPX, HSD17B10, HSPA1A, HSPD1, HSPH1, ICMT, ID1, IFRD2, IGHD, IGHM, IGKC, IGKV1-5, IGKV4-1, IGL, IGLJ3, IGLL1, IGLL3P,
IGLV3-19, IL1RN, JCHAIN, JMJD6, JPT1, KPNA3, KRT13, KRT15, KRT5, KRT6A, KRT6B, LAPTM4B, LAPTM5, LBR, LRP8, LTB, LTF, LUM, LYZ, MALL, MALT1, MAOB, MATN2, MCM10, MCM4,
MGP, MLF1, MMP9, MRPL12, MSMO1, MTCH2, MXRA7, MYBL2, MYCBP, NAT1, NDUFS6, NOLC1, NOP16, OLFM1, PARP2, PCOLCE2, PFKP, PFN1, PGAM1, PGC, PGRMC1, PHB1, PI3, PLAC8, PLN,
PNP, POLE2, POP5, POU2AF1, PPIC, PPIF, PRMT1, PSIP1, PSMG1, PTGDS, RAB5IF, RBKS, RCAN2, RCN2, REEP1, RPS6KA1, RRM2, S100A2, SDC1, SDF2L1, SFN, SFTPB, SKP2, SLC25A15, SLC27A2,
SLC5A6, SLPI, SNRNP25, SORBS1, SPINK5, SPP1, SPRR1A, SRM, STRA13, SYNM, TCL1A, TIMM13, TIMM8B, TMEM147, TMEM97, TMX2, TNFRSF12A, TPI1, TPM1, TPSAB1, TRAPPC3, TRIP13, TSPAN13, TSPAN8, TUBA4A,
TUBB4B, TUBG1, TYMS, UBE2S, WSB2, YRDC, ZMIZ1, ZWINT
